Organism: Mus musculus
Source: Enrichr library RummaGEO DrugPerturbations 2025
Set type: genes differentially expressed after treatment with a drug or compound
Resource: https://rummageo.com/

Up-regulated or higher (84):
- Adamts12 (ADAM metallopeptidase with thrombospondin type 1 motif 12)
- Akap13 (A kinase anchor protein 13)
- Apof (apolipoprotein F)
- Asns (asparagine synthetase)
- Atp13a4 (ATPase type 13A4)
- Atp6v1b2 (ATPase, H+ transporting, lysosomal V1 subunit B2)
- Bgn (biglycan)
- Bmp2 (bone morphogenetic protein 2)
- Bst2 (bone marrow stromal cell antigen 2)
- C1ql1 (complement component 1, q subcomponent-like 1)
- C6 (complement component 6)
- Ccl2 (C-C motif chemokine ligand 2)
- Cd55 (CD55 molecule, decay accelerating factor for complement)
- Cd9 (CD9 antigen)
- Cdh5 (cadherin 5)
- Cfb (complement factor B)
- Col5a1 (collagen, type V, alpha 1)
- Colec10 (collectin sub-family member 10)
- Cpe (carboxypeptidase E)
- Crtac1 (cartilage acidic protein 1)
- Csrnp1 (cysteine-serine-rich nuclear protein 1)
- Ctsb (cathepsin B)
- Dab2 (disabled 2, mitogen-responsive phosphoprotein)
- Dab2ip (disabled 2 interacting protein)
- Ddit3 (DNA-damage inducible transcript 3)
- Egr1 (early growth response 1)
- Epb41l1 (erythrocyte membrane protein band 4.1 like 1)
- Fabp5 (fatty acid binding protein 5, epidermal)
- Fam167a (family with sequence similarity 167, member A)
- Foxs1 (forkhead box S1)
- Fscn1 (fascin actin-bundling protein 1)
- Fzr1 (fizzy and cell division cycle 20 related 1)
- Gba1 (glucosylceramidase beta 1)
- Gcnt3 (glucosaminyl (N-acetyl) transferase 3, mucin type)
- Gss (glutathione synthetase)
- Hgsnat (heparan-alpha-glucosaminide N-acetyltransferase)
- Hoxb6 (homeobox B6)
- Hoxd11 (homeobox D11)
- Igfbp6 (insulin-like growth factor binding protein 6)
- Il1rn (interleukin 1 receptor antagonist)
- Irf7 (interferon regulatory factor 7)
- Itga2 (integrin alpha 2)
- Lama3 (laminin, alpha 3)
- Lamp1 (lysosomal-associated membrane protein 1)
- Lcn2 (lipocalin 2)
- Lgals9 (lectin, galactose binding, soluble 9)
- Lrig1 (leucine-rich repeats and immunoglobulin-like domains 1)
- Ltf (lactotransferrin)
- Ly6e (lymphocyte antigen 6 family member E)
- Mfsd12 (major facilitator superfamily domain containing 12)
- Mmp16 (matrix metallopeptidase 16)
- Nadk (NAD kinase)
- Neurl3 (neuralized E3 ubiquitin protein ligase 3)
- Nfkbia (nuclear factor of kappa light polypeptide gene enhancer in B cells inhibitor, alpha)
- Oga (O-GlcNAcase)
- Ogfr (opioid growth factor receptor)
- P2rx4 (purinergic receptor P2X, ligand-gated ion channel 4)
- Pakap (paralemmin A kinase anchor protein)
- Pdk4 (pyruvate dehydrogenase kinase, isoenzyme 4)
- Pgm1 (phosphoglucomutase 1)
- Pias4 (protein inhibitor of activated STAT 4)
- Plk2 (polo like kinase 2)
- Pnp (purine-nucleoside phosphorylase)
- Psma1 (proteasome subunit alpha 1)
- Psmb10 (proteasome (prosome, macropain) subunit, beta type 10)
- Psme1 (proteasome (prosome, macropain) activator subunit 1 (PA28 alpha))
- Psme2 (proteasome (prosome, macropain) activator subunit 2 (PA28 beta))
- Ptgds (prostaglandin D2 synthase (brain))
- Rab20 (RAB20, member RAS oncogene family)
- Ralb (Ras like proto-oncogene B)
- Rel (Rel proto-oncogene, NFKB subunit)
- Rtn4 (reticulon 4)
- Shisa5 (shisa family member 5)
- Slc25a25 (solute carrier family 25 (mitochondrial carrier, phosphate carrier), member 25)
- Slc37a1 (solute carrier family 37 (glycerol-3-phosphate transporter), member 1)
- Slc5a1 (solute carrier family 5 (sodium/glucose cotransporter), member 1)
- Sparc (secreted acidic cysteine rich glycoprotein)
- Spats2l (spermatogenesis associated, serine-rich 2-like)
- Stx11 (syntaxin 11)
- Tnfaip3 (tumor necrosis factor, alpha-induced protein 3)
- Uap1l1 (UDP-N-acetylglucosamine pyrophosphorylase 1 like 1)
- Ube2l6 (ubiquitin-conjugating enzyme E2L 6)
- Vsig4 (V-set and immunoglobulin domain containing 4)
- Znrf1 (zinc and ring finger 1)

Down-regulated or lower (21):
Acox1, Actb, Actl6b, Cald1, Ca3, Cited2, Dtd2, Ewsr1, Fgf1, Fus, Gmnc, Igf1, Lifr, Msh6, Nkx1-2, Nrp1, Nt5e, Pigr, Polr3g, Sox12, Tcf24

Gene set: GSE241036 4 V 3 ETHANOL MOUSE
Study: GSE241036
